# pargyline-1418

Organism: Homo sapiens
Source: Harmonizome dataset CMAP Signatures of Differentially Expressed Genes for Small Molecules
Set type: small molecule perturbation
Association: gene-small molecule associations by differential expression of gene following small molecule perturbation
Measurement: gene expression by microarray

Increased expression (100):
XPNPEP3, IHH, DUS2, FBP1, E2F1, EHD1, EFHC1, PRKCA, FN1, DDR1, PBX1, SMPD1, PAK4, RAMP3, MIR9-1HG, HNF1A, BAHD1, RPL13P5, PIDD1, SLC8B1, CTNND1, TM7SF2, VPS13D, PDK2, RSL1D1,
KIF3C, RUSF1, HPS1, ICA1, GFOD2, CLCF1, NR4A1, BCL3, NELL2, CYP2D6, PNPLA6, CBFA2T2, ELMO2, SELPLG, PTMA, ORC3, ATG9A, ABCA11P, PER1, IFT122, LDLRAP1, TFR2, SPDEF, OGFOD2, LONP2,
KRT18, CCZ1, N4BP1, IDH3G, RPS11, CXCL10, STN1, TEDC2, FAM162A, CEACAM4, NR6A1, PSD4, SSBP2, TP53I11, ARHGEF10, CDKN1A, GAS7, PCSK7, TCAF1, PARVB, C4BPA, MET, MAML3, ZFTRAF1, EPHB2,
DDX31, HFE, CKB, HCFC1R1, PRR5, DCAF15, GCDH, TLE1, DHX34, CAPN3, SYN2, ERN2, CAMK1G, SLC36A1, PLD2, BAX, COQ4, ZNF248, CEACAM3, BPI, STAB2, FBN2, ALPK1, SHARPIN, CEP152

Decreased expression (99):
ELP5 PEX26 PSTPIP1 KLRG1 RARS1 CRYBG3 EXD2 TAF1A ZNF432 OR7E156P ANKRD40 SUCO KCTD3 PISD POTEKP ACTR8 CCDC91 IFNA17 CTAGE9 COMMD8 SHPK ATP8B1 DNAJC3 CCDC47 GMCL1
SHTN1 CCNT1 CEND1 ADAM9 TMEM165 GATC H2AC25 HDAC9 ARB2A SEC22A OXR1 FBXO5 USP5 UBFD1 FBXL4 AGPS SUPT3H SCN10A SMU1 BMI1 HIVEP1 AP1G1 CRNKL1 AZI2 SECISBP2
CLK4 VCPKMT BCORL1 ZNF273 REV3L MAGT1 C9orf40 AIDA DHRS7B CPOX FAM8A1 MED17 C1orf54 DMTF1 CTNNAL1 BAP1 PTPN4 TBL1XR1 ACADM CASP8AP2 PIGK SMNDC1 SSR3 RP2 FAM50B
PCMTD2 CRY1 TRHDE CEPT1 RPRD1A LPAR6 CDKN2AIP MSH3 TCTN2 TBC1D31 TGIF1 PFKFB3 NIP7 LMNB1 LIAS ATP8B4 ZNF189 NCAPH INO80D PPIP5K2 SLC7A7 RBM14 UBXN6 ZNF140
